# CPC005 VCAP 24H-rlm-1-127-10.0

Organism: Homo sapiens
Source: Enrichr library LINCS L1000 Chem Pert
Set type: genes differentially expressed after treatment with a drug or compound
Resource: https://clue.io/

Up-regulated or higher (13):
- FGA (fibrinogen alpha chain)
- KAZN (kazrin, periplakin interacting protein)
- LILRB3 (leukocyte immunoglobulin like receptor B3)
- AKT1 (AKT serine/threonine kinase 1)
- BEND5 (BEN domain containing 5)
- CDKN2D (cyclin dependent kinase inhibitor 2D)
- KCNJ12 (potassium inwardly rectifying channel subfamily J member 12)
- MMP2 (matrix metallopeptidase 2)
- BIRC3 (baculoviral IAP repeat containing 3)
- DBP (D-box binding PAR bZIP transcription factor)
- PPP2R5D (protein phosphatase 2 regulatory subunit B'delta)
- BAIAP3 (BAI1 associated protein 3)
- FKBP1A (FKBP prolyl isomerase 1A)

Down-regulated or lower (16):
- ZNF821 (zinc finger protein 821)
- CCHCR1 (coiled-coil alpha-helical rod protein 1)
- CDK16 (cyclin dependent kinase 16)
- FAM120A (family with sequence similarity 120 member A)
- NUP153 (nucleoporin 153)
- NR3C1 (nuclear receptor subfamily 3 group C member 1)
- CHCHD7 (coiled-coil-helix-coiled-coil-helix domain containing 7)
- BCR (BCR activator of RhoGEF and GTPase)
- CALM1 (calmodulin 1)
- CACNB1 (calcium voltage-gated channel auxiliary subunit beta 1)
- ZNF83 (zinc finger protein 83)
- ARID4B (AT-rich interaction domain 4B)
- CALY (calcyon neuron specific vesicular protein)
- NR2F6 (nuclear receptor subfamily 2 group F member 6)
- SOCS2 (suppressor of cytokine signaling 2)
- CMAS (cytidine monophosphate N-acetylneuraminic acid synthetase)
